Gene list: POU2F1
Species: Homo sapiens
Database: Harmonizome dataset CM4AI KOLF21J CRISPRi Gene Perturbation Atlas
Description: POU class 2 homeobox 1. The OCT1 transcription factor was among the first identified members of the POU transcription factor family (summarized by Sturm et al., 1993 [PubMed 8314572]). Members of this family contain the POU domain, a 160-amino acid region necessary for DNA binding to the octameric sequence ATGCAAAT.[supplied by OMIM, Jul 2010] (NCBI Entrez Gene Database, 5451)
Set type: gene perturbation
Association: gene-gene perturbation associations by differential expression of gene A following perturbation of gene B
Measurement: gene expression by RNA-seq

Increased expression (300):
PVRIG, ZEB2, PON3, SLC35G5, ZNF467, TM4SF4, TM4SF20, IL5RA, CLEC19A, UMOD, SLC25A41, ELSPBP1, MUC5B, PTH2, GNLY, LRRTM1, FPR1, FER1L6, SIX6, LAPTM5, ENPP6, SRMS, TNFRSF13C, CHADL, SLC6A3,
MAP3K7CL, CHRND, ROBO1, FBXL8, FOLR3, XCL1, FAM86B2, MAGED4, NUDT18, SPINK13, SETSIP, MUC22, ACOT12, SP9, RTP1, SLC22A9, SPAG8, CYP4A22, CENPV, PCDHGA12, IVD, TNFAIP8, MFAP5, NUGGC, TNIP3,
C11orf86, CA8, TCAF2, BIRC3, DRP2, PTGER4, GNAT1, LOC107986837, TNS4, SPNS2, PRSS21, DDX43, OR9H1, RIPOR1, DEFB108B, CES4A, LINGO2, CCER2, GPR33, TRPC7, SPI1, PDC, TBC1D31, GRID2, ABCC11,
TMPRSS7, SEPTIN14, NECTIN4, SPMAP1, PRR20G, C17orf113, POU2AF2, GSG1L2, GLYATL1B, DNAAF6, GSTT4, RTL9, MINAR1, CLXN, DEPP1, LBHD2, ADRB1, OR1C1, BDKRB1, NHLRC4, ZNF575, PHLPP2, CACNA1S, DAO, ERVFRD-1,
PYDC1, PTGDR2, CLDN5, VIT, C1orf87, PCDHB11, REG4, TLR6, SLC9A3, TTR, RAB36, MYL10, ZNF705A, ZNF705D, GATA1, C4orf50, NDP, IL16, ASIC3, CELA2A, EXOC3L1, NHSL2, RS1, UGT3A1, AQP7,
SCML4, SPINK9, SH2D4B, CDH19, TMSB4X, MS4A7, SEC14L3, TEKT5, GRIN3B, HOPX, ANKRD20A1, CATIP, BTNL3, KLHL6, EHF, CHRFAM7A, PDZRN3, HS3ST6, LMNB1, FBXO39, BDH1, PCED1B, CCL24, GNA14, UBAP1L,
CLDN34, CST2, DKK4, TTC16, CDRT15L2, PFN4, CLEC1A, SLC25A34, CAPSL, NAT2, CITED1, GPR146, SERPINB7, MEPE, ADRA2C, ZNF831, FCER1G, PHOX2A, LYPD5, CD28, SLC38A3, ASTL, SPATA9, PTPN20, FGR,
CHST11, SI, NTN5, SYNGR4, OTOP2, OTOP1, NOBOX, PGR, IDI2, ART4, LPA, ACKR1, HTR4, SP100, GHR, SYTL3, FITM1, POTEJ, IRX5, CLEC2L, PPY, ANGPTL3, GPRC5D, GLT6D1, MS4A12,
NKPD1, LPAR5, MRGPRX2, FXYD2, SNAI2, KIF4B, TMIGD3, PRSS57, ADAM21, DAND5, MAGEB17, DNAJC22, AK4, PBX3, DSTN, H2AC6, GRK3, HHAT, NAV2, SYN3, MAPKAP1, KDR, RCBTB2, ADAM12, PDE8A,
WWC2, PTGER3, ERN2, ZFYVE21, NRXN3, RHOXF2, SRSF10, AVIL, MACF1, GALNT13, UCP1, IL1RAPL1, ARHGAP4, ELOVL5, GTPBP1, BBOX1, PTPRG, THOC1, KCNN2, CNTNAP3, GLI2, TDRP, DLG2, N4BP3, C12orf42,
BMP7, GMPS, CFAP418, MGAT5, ROBO2, CACNA2D3, ZNF586, POLG2, SMG9, RBPMS, APLP1, SMC3, DUSP6, ZFP2, ATE1, SOX9, ADSS1, SESN3, SORBS2, INPP4A, MON2, COL25A1, PSME1, NANP, MARVELD2,
FAT3, RGS17, DRC11, GRIN2A, SALL1, ACER3, PRX, PPTC7, ACY1, CPAP, DYNC1H1, ERC1, TDRD3, IRF2BP1, SLC6A15, VSNL1, PI4KB, SIRT4, NOLC1, BEND4, QTMAN, AGRN, DOK1, GALNT8, HNRNPLL

Decreased expression (165):
SHC1, POU2F1, PROC, RERGL, ZMYM3, MDH1B, NAP1L1, SPRR2F, FCN3, COL11A2, SVIP, HYLS1, FAM163A, IL21R, BUD23, RPL26, H1-6, EIF3J, NLRP1, ACOT2, RPS12, OSBPL7, ABCF2, FBLN7, EIF4A1,
LACTB2, ZSCAN20, DPPA3, FOXJ1, FAU, BMP2, TACR2, PLB1, RPS15, CSTF2T, PSKH2, SSC5D, LOC124902694, SLC31A2, PBLD, FLRT3, MRPS6, RBIS, AKR7A3, RPL7A, IDI1, MOB3C, LYSET, PLD6, H3-3A,
TMEM106C, PPP1R14C, LINC02798, PAQR9, VWA3B, THSD8, MUC19, LIME1, ITGAL, COX6C, PLA2G2C, FIBIN, ZNG1C, HKDC1, ATP5F1C, IL18BP, PIH1D1, SERP1, RAE1, PFKL, SCUBE2, RPL10, WDR46, KXD1, RPS11,
RNF7, MLH3, GINS1, POLR1D, PPIG, PPP4R4, RPL27A, WASHC5, RUSC1, NHLH2, F13A1, EMILIN1, TMEM218, LRRC23, PRELID3B, RACK1, TMSB10, PPEF1, PTPRR, USO1, PRPF38A, MED31, POLDIP2, TMOD2, MAPKAPK3,
ATP5PB, KRTCAP3, CTBS, PDCL2, C3orf49, KBTBD3, DNAJB2, EPHB4, EIF2B1, ZNF251, YARS2, EXOSC8, GSKIP, PABIR1, DDX39B, C10orf95, TMPRSS11E, SLC12A1, IPO11, SNTG2, MRPS16, DOK4, NAPEPLD, RTF1, FEZF1,
PHB1, PDCD11, COMMD5, SPRED2, DNAAF2, RPF2, SERINC1, RAB43, RHOT2, MYOCD, AIF1, PAFAH1B3, ARPC3, RPL36, SOX21, CHST2, C16orf89, ELOC, MAP1B, RPS10, TRPM7, MZT2A, PCLAF, HK2, SAMD1,
PTRH2, TLE1, PID1, COX4I1, FAM229A, PWP2, SIRT2, CARS2, CAMK4, API5, ZNF580, MNMIP1, ACTR3B, SACK1A, DNTTIP1
